# CPC006 A549 6H-BRD-K53414658-10.0

Organism: Homo sapiens
Source: Enrichr library LINCS L1000 Chem Pert
Set type: genes differentially expressed after treatment with a drug or compound
Resource: https://clue.io/

Up-regulated or higher (60):
ACKR4 ADH5 AKAP13 AKR1C2 AMOT APAF1 APRT ARHGAP12 ASCL1 ASMT ASRGL1 ATAD2 ATP2A3 ATP6V0E1 ATP6V1C1 BTF3P11 C2CD5 CALCRL CBLL1 CD33 CD80 CDC14A CDH3 CIZ1 CLTA
COL4A3 CRYZ CSHL1 CYP2E1 CYP2W1 DDX31 DNAJC6 DNMT3L DPM3 DPT DYNC1LI2 EDA EPN2 FZD9 GCLC GGCX GRID2 GTF2H3 HERC5 HIGD1B IGHM ITGB1BP1 JUN KAZN LGALS4
MNAT1 NOTCH1 NPRL3 PKP3 PTGDR SNCA SOS2 TGM2 ULK2 VCL

Down-regulated or lower (53):
- ABCA1 (ATP binding cassette subfamily A member 1)
- ABHD2 (abhydrolase domain containing 2, acylglycerol lipase)
- AKR1B1 (aldo-keto reductase family 1 member B)
- AP1M2 (adaptor related protein complex 1 subunit mu 2)
- AQP1 (aquaporin 1 (Colton blood group))
- ARHGAP25 (Rho GTPase activating protein 25)
- ARID5B (AT-rich interaction domain 5B)
- ARMC9 (armadillo repeat containing 9)
- ASXL2 (ASXL transcriptional regulator 2)
- ATP12A (ATPase H+/K+ transporting non-gastric alpha2 subunit)
- ATXN10 (ataxin 10)
- BCAT1 (branched chain amino acid transaminase 1)
- BID (BH3 interacting domain death agonist)
- BPESC1 (blepharophimosis, epicanthus inversus and ptosis candidate 1)
- BRCA1 (BRCA1 DNA repair associated)
- CACNA1I (calcium voltage-gated channel subunit alpha1 I)
- CACNB1 (calcium voltage-gated channel auxiliary subunit beta 1)
- CARMIL1 (capping protein regulator and myosin 1 linker 1)
- CDC40 (cell division cycle 40)
- CDK7 (cyclin dependent kinase 7)
- CENPC (centromere protein C)
- CHMP1B (charged multivesicular body protein 1B)
- COG7 (component of oligomeric golgi complex 7)
- DNASE1L1 (deoxyribonuclease 1 like 1)
- DPP6 (dipeptidyl peptidase like 6)
- EED (embryonic ectoderm development)
- EGFR (epidermal growth factor receptor)
- EML3 (EMAP like 3)
- FAM149B1 (family with sequence similarity 149 member B1)
- FOXO1 (forkhead box O1)
- FXYD7 (FXYD domain containing ion transport regulator 7)
- HCN2 (hyperpolarization activated cyclic nucleotide gated potassium and sodium channel 2)
- HEBP1 (heme binding protein 1)
- HLF (HLF transcription factor, PAR bZIP family member)
- HLTF (helicase like transcription factor)
- HOMER2 (homer scaffold protein 2)
- HS3ST1 (heparan sulfate-glucosamine 3-sulfotransferase 1)
- HS6ST1 (heparan sulfate 6-O-sulfotransferase 1)
- HSP90AB1 (heat shock protein 90 alpha family class B member 1)
- IQSEC3 (IQ motif and Sec7 domain ArfGEF 3)
- MYO10 (myosin X)
- NPAS2 (neuronal PAS domain protein 2)
- PRR16 (proline rich 16)
- RFC5 (replication factor C subunit 5)
- SESN1 (sestrin 1)
- SH3BP5 (SH3 domain binding protein 5)
- SMC4 (structural maintenance of chromosomes 4)
- SPEN (spen family transcriptional repressor)
- TNFRSF4 (TNF receptor superfamily member 4)
- TSPAN4 (tetraspanin 4)
- XBP1 (X-box binding protein 1)
- ZNF821 (zinc finger protein 821)
- ZNF83 (zinc finger protein 83)
